Organism: Homo sapiens
Source: Enrichr library LINCS L1000 Chem Pert
Set type: genes differentially expressed after treatment with a drug or compound
Resource: https://clue.io/

Up-regulated or higher (107):
- SLC27A3 (solute carrier family 27 member 3)
- AURKA (aurora kinase A)
- IL6ST (interleukin 6 cytokine family signal transducer)
- UBQLN2 (ubiquilin 2)
- TMCO1 (transmembrane and coiled-coil domains 1)
- MTHFD2 (methylenetetrahydrofolate dehydrogenase (NADP+ dependent) 2, methenyltetrahydrofolate cyclohydrolase)
- DVL1 (dishevelled segment polarity protein 1)
- AGO2 (argonaute RISC catalytic component 2)
- UBE3B (ubiquitin protein ligase E3B)
- ITGB4 (integrin subunit beta 4)
- CDR2L (cerebellar degeneration related protein 2 like)
- HFE (homeostatic iron regulator)
- DCAF10 (DDB1 and CUL4 associated factor 10)
- C6orf47 (chromosome 6 open reading frame 47)
- HNRNPA3 (heterogeneous nuclear ribonucleoprotein A3)
- C5 (complement C5)
- CSHL1 (chorionic somatomammotropin hormone like 1)
- RHOV (ras homolog family member V)
- EHD1 (EH domain containing 1)
- MELK (maternal embryonic leucine zipper kinase)
- ARID5B (AT-rich interaction domain 5B)
- HERC6 (HECT and RLD domain containing E3 ubiquitin protein ligase family member 6)
- NOP16 (NOP16 nucleolar protein)
- DCUN1D4 (defective in cullin neddylation 1 domain containing 4)
- ANKRD10 (ankyrin repeat domain 10)
- KCNK1 (potassium two pore domain channel subfamily K member 1)
- CEP76 (centrosomal protein 76)
- ASGR2 (asialoglycoprotein receptor 2)
- DICER1 (dicer 1, ribonuclease III)
- COL11A2 (collagen type XI alpha 2 chain)
- ITGB3 (integrin subunit beta 3)
- CALM3 (calmodulin 3)
- NR0B2 (nuclear receptor subfamily 0 group B member 2)
- SYK (spleen associated tyrosine kinase)
- ADRA2C (adrenoceptor alpha 2C)
- ATP2A3 (ATPase sarcoplasmic/endoplasmic reticulum Ca2+ transporting 3)
- HSP90B1 (heat shock protein 90 beta family member 1)
- FNBP1 (formin binding protein 1)
- APOE (apolipoprotein E)
- ADH5 (alcohol dehydrogenase 5 (class III), chi polypeptide)
- BSPRY (B-box and SPRY domain containing)
- ANP32A (acidic nuclear phosphoprotein 32 family member A)
- TMEM258 (transmembrane protein 258)
- HCRT (hypocretin neuropeptide precursor)
- PHGDH (phosphoglycerate dehydrogenase)
- IFNA2 (interferon alpha 2)
- CCL25 (C-C motif chemokine ligand 25)
- MNAT1 (MNAT1 component of CDK activating kinase)
- CD4 (CD4 molecule)
- GTF2H2B (general transcription factor IIH subunit 2B (pseudogene))
- ASRGL1 (asparaginase and isoaspartyl peptidase 1)
- CORIN (corin, serine peptidase)
- ARHGEF6 (Rac/Cdc42 guanine nucleotide exchange factor 6)
- ANKRA2 (ankyrin repeat family A member 2)
- CLN3 (CLN3 lysosomal/endosomal transmembrane protein, battenin)
- PTK2B (protein tyrosine kinase 2 beta)
- HSPH1 (heat shock protein family H (Hsp110) member 1)
- CENPC (centromere protein C)
- APOC4 (apolipoprotein C4)
- ATXN10 (ataxin 10)
- LOXL1 (lysyl oxidase like 1)
- NR0B1 (nuclear receptor subfamily 0 group B member 1)
- CLDN7 (claudin 7)
- RAB11B (RAB11B, member RAS oncogene family)
- CNTN1 (contactin 1)
- NCKAP1 (NCK associated protein 1)
- ABAT (4-aminobutyrate aminotransferase)
- EML3 (EMAP like 3)
- ALDOB (aldolase, fructose-bisphosphate B)
- CCND3 (cyclin D3)
- BRCA2 (BRCA2 DNA repair associated)
- CACNA1G (calcium voltage-gated channel subunit alpha1 G)
- PHKB (phosphorylase kinase regulatory subunit beta)
- ERLIN1 (ER lipid raft associated 1)
- STK25 (serine/threonine kinase 25)
- CIAO3 (cytosolic iron-sulfur assembly component 3)
- RITA1 (RBPJ interacting and tubulin associated 1)
- CDHR1 (cadherin related family member 1)
- FOXC2 (forkhead box C2)
- STIMATE (STIM activating enhancer)
- CYLD (CYLD lysine 63 deubiquitinase)
- EP300 (EP300 lysine acetyltransferase)
- EMC7 (ER membrane protein complex subunit 7)
- FAM131B (family with sequence similarity 131 member B)
- SMC1A (structural maintenance of chromosomes 1A)
- HNF4G (hepatocyte nuclear factor 4 gamma)
- NREP (neuronal regeneration related protein)
- ZNF586 (zinc finger protein 586)
- ANKRD12 (ankyrin repeat domain 12)
- CRELD2 (CRELD disulfide isomerase 2)
- IGHM (immunoglobulin heavy constant mu)
- KCND3 (potassium voltage-gated channel subfamily D member 3)
- COPS7A (COP9 signalosome subunit 7A)
- DDX28 (DEAD-box helicase 28)
- ZBTB35 (zinc finger and BTB domain containing 35)
- NPHS2 (NPHS2 stomatin family member, podocin)
- AP2S1 (adaptor related protein complex 2 subunit sigma 1)
- DSG2 (desmoglein 2)
- RBM15B (RNA binding motif protein 15B)
- AMZ2 (archaelysin family metallopeptidase 2)
- KLHL21 (kelch like family member 21)
- IDS (iduronate 2-sulfatase)
- AMT (aminomethyltransferase)
- RER1 (retention in endoplasmic reticulum sorting receptor 1)
- ABCA1 (ATP binding cassette subfamily A member 1)
- PPARG (peroxisome proliferator activated receptor gamma)
- BTF3P11 (basic transcription factor 3 pseudogene 11)

Down-regulated or lower (114):
AAK1, ABCF2, ACAA2, ACSBG1, ADAM17, ADAMTS7, ADK, AFM, AGK, AKIRIN2-AS1, ANK2, API5, APMAP, ARHGAP33, ARHGEF17, ARL3, ASGR1, ATF5, ATP2C1, ATP6V0E1, ATP6V1F, BABAM2, BEND5, BHLHE40, BHMT2,
C1orf21, CA4, CACNB1, CALHM2, CALU, CAP2, CAPNS1, CAPRIN1, CCDC33, CCDC40, CCL18, CCZ1, CD14, CD164, CDC14B, CDH2, CEACAM7, CEP43, CGREF1, CHD8, CHM, CHRNG, CLN3, COPB2, COPS7B,
COPS8, COPZ1, CRYZ, CTTN, CYP2C9, CYTH1, DAXX, DDR2, DENR, DEPP1, DIAPH1, DIDO1, DNTTIP2, DPM3, DPT, DTX2, EFCAB11, EFNA4, EGFR, EID1, ENPP1, EPAS1, EPB41L4B, ERC2-IT1, FERMT2,
FFAR2, GATA3, GFRA3, GNAI3, GRB10, GRM8, HBB, HDAC6, HLA-DMA, HLA-DRA, HUNK, HUS1, IGF2R, IKBKB, IKBKE, IL12A, IL1R1, KCNK15, KIF14, L1CAM, LINC01565, MAMLD1, MTCL1, NR1H2, PCM1,
POP4, PTPN21, SGF29, SRCAP, TANC2, TEAD3, TMEM230, TP53BP1, TRIB1, TUBB6, WSB1, ZNF148, ZSCAN12, ZYX

Gene list: CPC006 HCC515 6H-mln2238-10.0
